pcgf2_17452456_medulloblastoma_lof_human_gpl570_gds2724
Homo sapiens, Harmonizome dataset GEO Signatures of Differentially Expressed Genes for Transcription Factor Perturbations

Study: GDS2724
Link: http://www.ncbi.nlm.nih.gov/geo/query/acc.cgi?acc=GDS2724
Set type: transcription factor perturbation
Association: gene-transcription factor associations by differential expression of gene following perturbation of transcription factor
Measurement: gene expression by microarray

Increased expression (1639):
TGFBR3 P4HA2 ASIC2 DCAF6 SULF1 MKX ATP1B1 TMEM245 AQP3 MT1X LPL PRDX4 RBBP4 CD44 SGPL1 VEGFA ATP2A2 WEE1 SOBP CD59 CHRNA9 CLPTM1L ADAM12 PLAU TMEM39A
SLC39A14 CXCL1 PDE3A STAT1 M6PR TENM2 NT5E EIF4G1 SERPINE1 RGS2 GALNT2 UGCG ISG15 LOC727820 VCAN KMT2A DCBLD2 JAG1 BDKRB2 KBTBD8 VLDLR TMEM41A LAMC1 SCP2 ATRN
PPA1 EXOC5 PCGF5 SENP3 CAV1 FBN1 GLRX TM9SF2 GABPA NUDT4B SNX2 SH3BP4 TMED5 PKD2 MACC1 ANKRD29 SFRP4 RCN3 GAL TENT5A LTBP1 SAMD12 FAHD1 IL7R STON1
PTHLH CYP1B1 COL1A1 RAB3D SEPHS2 DNAJA1 SLC7A11 PPP6C PACC1 FOSL1 SLC11A2 SLFN5 GPM6A GPR39 ITGB1 CFAP20 SRPX2 PTPRF DMD TMEM181 SGSH COL16A1 GPR137B ZFP1 NCOA7
LAPTM4A SSBP2 SUB1 CDH10 TSHZ2 CCND1 SLC7A1 SLC1A4 MAL2 PHYH MXRA5 HLA-DOA GOLT1B TSPAN31 PIK3R1 COL7A1 GULP1 ASPH INHBA CFHR1 TMOD1 GLIPR1 ESYT2 CHMP2B CDH2
TMEM176A VEGFC CFL2 ERLEC1 PALLD CTSB SEPTIN2 FOS ID4 DPH3 NAA25 THYN1 SLC43A3 C2CD2 KLHL13 CHST15 RAP1B TNFRSF19 TRIM2 CDC26 COL18A1 MGP H3C10 ABCC5 SLC7A6
G3BP1 EPHA4 VCL PTER IFRD1 TMED9 ID2 LAP3 MR1 NRP1 ZYG11B BRD4 TBX5 TPD52L1 FAM120B RDH11 NSUN5 HBEGF DNAJC3 HNRNPL ANP32A SYTL4 CT47A1 DYNC1LI1 MT1E
PPP2R5C MCTS1 DPYSL3 SOCS2 ACTR10 NRP2 SPTBN1 PCDH8 PATJ TNFAIP6 TPM4 AKAP12 SLC35B2 SMIM19 SKAP2 SLC44A1 SLC6A15 LOX EPDR1 ELOVL5 PRDX2 TPM1 CALU FZD6 IL1R1
EPHB2 EEFSEC ACER3 CRISPLD2 CAST GALNT1 ADAM19 RWDD1 NTM EGR1 TGFB2 PDPR PDLIM5 SNHG10 SAMTOR TMEM87A RNF144A HAPLN1 THBS1 PDE4B RNLS MCAM DAPK3 ZNG1A RRP8
PAPPA EBPL UGT1A3 GAS7 PAIP2B SMARCE1 GPX4 CHN2 SLC16A6 SHISA3 IRX1 FOSL2 CCDC88A ARG2 JUP KCNJ15 ATP5MC3 GRHPR KRCC1 GABRE SPPL2A CREM KMT2C SSX2IP TP53BP1
RHOJ SLC16A1 LOXL2 ULBP2 LAMP1 MARCHF8 SNUPN HMGCS1 EBF1 ALDH6A1 PPP1R3E CPA4 PTP4A2 GPX3 YAE1 MPPED2 KCNJ16 HACD3 TSLIG2 PBX1 TNFRSF21 IL13RA1 MSX2 CHST11 SMNDC1
HAS2 TMF1 BOC FAM174B SLC7A5 ITGA4 IGFBP7 CTSC CAMK2N1 SLC17A6 GGCX DDI2 SH3BGRL WNT5B NECAP2 GDI2 CD109 VAV3 TNFRSF12A MT2A ZSWIM7 LHX2 LRRC8E CD274 GAS6
FAT1 PLXNA1 ARL4C ANTXR1 AK3 ZMYM4 GUCY1B1 TCEAL2 SNAP23 NDFIP2 TNFRSF9 ZFYVE1 SEC61A2 SLC35D1 DIO2 SLC20A1 SLC1A5 CTNS MAF RRBP1 PPP2R2D RPL13A SEC14L1 DCLK1 MICA
SERPINE2 YPEL5 MTF1 PENK AKAP8L BRD3 NMU FAP IKBIP MEST NR2F1 CLPX GREM1 AK1 P3H4 POU2F2 SLC5A6 IGF2R UBA5 SH3GLB1 CPSF3 SKIC8 IQGAP1 PICALM FJX1
ABHD2 FLRT3 FLT1 NCLN PROM1 PPP4R3B SH3GL2 P4HA1 TRIM16 OASL HSPA4 CTHRC1 TRIO MAGEF1 ATP5PF CD200 SWAP70 COPS5 DIAPH1 PLSCR1 CXXC4 PDIA5 KLHL24 PRKAR2B LOC100272216
AARS2 CUL4B SCAND1 STX8 DNAJA2 CXCL8 PTN MYO5C COL6A1 ARLN VPS41 PHF20 CCDC34 APPBP2 DKK3 PDLIM3 NTRK2 AMZ2 DECR1 SHISA2 DENND5B DOK5 LGALS8 VPS35 MYLK
CLNS1A ADGRB2 EXOC1 SLC16A9 ABAT CMTM6 ATXN3 PDIA3 AP5M1 STC2 PEG3 MACF1 SLC15A4 UBR4 SEPTIN6 SLU7 ITPKB MARCKSL1 COL14A1 LOXL3 PTGFRN EEF1B2 FRA10AC1 EZR PEX12
TFPI MRTFB BZW1 APOE SLC37A3 AGGF1 SLCO3A1 EFHD1 XPNPEP3 MARCHF7 PLN HMGCR STARD3NL MAMDC4 PARP9 ST13 MYL6B CD83 KIRREL1 COL6A3 CD24 CKAP4 SETBP1 SLC9A6 PLAUR
ERGIC1 NRCAM TAF7 PWWP3B PDCD6IP MIA SEL1L3 CGGBP1 ATP5PO TJP2 C6orf52 SDHAP2 ADD3 RTN4 PAIP1 PIK3C3 WDR86 SOX4 CHST3 USP10 DST ACKR3 MYC CREB3L1 DICER1
TNFRSF10B CTSD KLHL2 PALS1 ALG6 MALT1 HEG1 FBXO28 CCDC59 ANKRD13C WFDC2 CTTNBP2NL MPZL2 S100A4 TM2D2 COL5A2 FANCF LOC100093631 SURF4 INIP SCAF8 GATD3 CDCP1 PCBP2 MYADM
ADAMTS15 NACA SC5D VPS45 CANX KRR1 PCSK1 PFKP P4HB CCDC80 FYTTD1 ASF1A CYP4X1 FGFR2 FRMD6 ZBED8L OSTM1 PRPF6 NOTCH2 AKR7A2 HSP90B1 SNHG12 PSAT1 DDX11 EPHA3
KRAS VANGL1 SLC38A7 GTF2I MAP3K20 TSPAN3 SPN OSBPL10 UGGT1 SPATA17 MRPL19 PKIB BEX2 ITGB8 FHL1 PTDSS1 SPTSSA ZNF521 NDUFAF4 NAA11 ADAM17 PPARGC1B TBL1XR1 SALL1 VPS13A
ZCCHC7 SDR16C5 CREB3L2 EIF4E3 RHOT1 EDN1 KNTC1 SLCO2A1 NF2 SMARCA1 TMEM33 NUDT21 INHBE ATG16L1 DDR2 CPNE1 LRRC17 CERS2 MORC4 YIPF2 UGT1A9 HIP1R TENM4 RUSC1-AS1 TNFAIP8
NAV1 GPR107 DPAGT1 APMAP LRP5 BACE2 BCLAF1 ANAPC13 CDH1 ICA1 TMEM214 RDH10 RASA1 POLR1H MRPL28 OAS1 SH3PXD2A LDLR TRAM2 SMAD9 COTL1 MLF1 NFE2L1 SESN3 DNAJB9
IDE CDC42EP5 EYA4 ANXA7 GAS1 KTN1 LANCL1 PDS5B CCN2 FMC1 IFT57 NFIB UHMK1 FRZB DUSP6 EPB41L3 NPC1 CXCL3 FXR1 NOMO3 ERAP2 UPRT DONSON CD9 GFPT2
PHTF1 COL5A1 SCPEP1 ENSA CYLC1 FAM43A SH2B3 ACBD6 FAM106A SUPT16H MORN2 CEP57 NBEA TSPAN5 CA12 SRPX UBE2QL1 PRLR RECK MICALL2 KDELR2 TUBA1A FZD7 TECR SNRNP200
MAGOH RGL1 GCA ERG TBX1 EML4 MOAP1 IMMP1L ERAP1 SEMA6A MYD88 LOC151760 AXL COLEC12 RPL13 JUNB SOX6 TIMP3 ADAMTS12 HRH1 KDR NT5DC1 PCGF2 SLC6A8 CCDC47
CDK1 NT5C2 NPTN CHPT1 GPHRB VPS8 CBX5 EME1 CTSS SCG2 GGPS1 GNB3 PPP2R2C TNFRSF8 CSTA HNRNPD CXCL14 RAB27A DNTTIP1 SLC19A2 PSMG2 BAG3 NET1 LINC00326 ADH5
GNG11 PTPN14 EMP1 ZNF22 SLC39A1 TUSC3 USP9X MACROH2A1 HMGN4 SMARCA5 DAPK1 CFAP36 FBXO4 SLC33A1 ADPGK C11orf58 BBX ZNF415 GABRB3 COL4A1 YAP1 EBF2 COX4I1 SLC19A3 PEX14
IFITM1 ADGRE5 CCDC92 TRPS1 CCNC GALNT10 SAT2 CLCN7 TIMCC RHOBTB3 DLK2 PPARGC1A TNC PLXNC1 NNMT TSPYL1 DDX50 NDUFA8 SNHG15 PMEPA1 ATP13A2 SLCO4A1 MN1 YAF2 SLC52A2
MOB1A RBM8A SNHG17 TMEM109 CIB2 MPG RPL36AL EIF2S1 RIN2 IGFBP5 RGS12 DNAAF10 ITPR3 SRPRB SLC3A2 SBSPON TRPC1 CNTN3 BMP1 MTA3 SREK1 TGFBR1 TMEM51 GABARAPL2 SLC66A2
EPHA2 TGFBR2 CDC14B ASS1 CLCN4 GNPTAB IRF9 ASB8 TRIB2 IFI16 PIGU TOLLIP CA2 CCDC71L PPP1CB DDA1 SULT1A1 HIPK2 BCO2 SLC38A1 FNDC3B HMG20A SNW1 XBP1 KMT5B
PTP4A1 TMEM170B TMEM39B BUB3 NUAK2 SRSF7 PDCD2 BTF3L4 FN1 PDE6D TBC1D23 MEIS2 RTN1 COX17 NDST1 B4GALT5 ABCA1 DPM3 FGF21 CSNK1G3 CTH FBXW11 EXOC4 FCGRT NUP188
C1GALT1C1 INTS10 LOC91548 TRAPPC3 TMEM126A USP3 ACTN1 SQLE FAM217B FKBP14 HDHD2 TXNDC17 EFNA4 DPY19L1 RORB UXS1 GAS2 LAMB3 ZNF35 HERC6 IL1RAP GNL1 LIF EFEMP2 DMRT1
PAPOLA SHMT2 ACTR2 IGLV1-40 CCDC126 MRPS33 CARMIL1 FAM169A DDX60 MAP1B PKMYT1 PGAP4 PSAP INAVA PNMA8A EFL1 CDR2L TARDBP CD99 SP110 TMX1 DTNBP1 GPBP1 TOR1AIP1 PRKAR1A
SCD TSN GLT1D1 NUDT4 ORAI3 ACSL3 IMPACT SLC35E3 SUGT1 XAF1 STAU2 SIK1 TMEM209 SLC39A6 ATP2B1 ARHGAP29 COA5 BMS1P1 TFPI2 CRIP1 TCF7L2 ZMAT3 AGAP3 RAD23A PITPNA
TM6SF1 IL13RA2 YIPF6 CRIM1 PET100 ARL6IP1 FNBP4 IL10RB CDC40 CAND1 PDLIM4 TMEM43 PXDN RAB2A DPYD HSPA5 UQCRB ZCCHC24 TBCK PGM2L1 DRAM2 PRP4K FLNC MFN1 NETO2
DIRAS3 RPS19 FKBP3 GLE1 PRUNE2 ZSCAN31 SLC44A2 CKMT1A CEPT1 AURKB HACD2 POLQ KYAT3 CTPS1 DMAC1 SETD1A SAMM50 TCF4 COX7B2 GPAA1 TEX261 RPL22 PCED1A VAMP8 SLC35G2
WDR1 SPHAR CDS2 GANAB ADGRG1 IER2 POLR2E CCN1 ARMCX1 NBR1 MMP7 CEBPG ANGPTL2 DYNC1H1 P2RX5 PAIP2 ZFR2 TAP2 BTN2A1 CSF2 ADORA2B NR1H3 UBIAD1 ME3 SLC30A1
NDN WDR44 PRRX1 MAN2A1 FICD QSOX1 HHIP SSBP1 HSDL2 TMSB15A TOX4 DMAC2 CHP1 WWTR1 IRAK4 PODXL TMEM201 CHMP1B CIRBP TIMP2 COL1A2 FADS1 ALG8 RAB1A CTBP2
ZMAT1 RPL18 ARMC7 TCEAL8 PLGRKT EID2 TFRC LCLAT1 PPP1R2 ZBTB1 RFLNA PSMA4 LY6E PROSER1 TCAF1 U2SURP POLR2J4 SRA1 MSRB2 SLC30A4 LRP11 ACADSB SLC45A3 BAIAP2-DT SLC35F6
TFAP2A G6PC3 C6orf120 SP3 TMEM248 IK SLC13A2 SMIM13 BMAL2 SLC35F2 MAP2 NRK PRDM4 LAMA1 RPP25L TRAPPC10 PTPRG IFT70A EHHADH ROBO4 ABCB6 ANKRD10 JAZF1 HADH ERCC4
PEDS1 PLOD1 PLCB1 MLEC PHLDB2 CHST2 CCDC90B EVA1A SYF2 ALAD RPN1 AMIGO2 MAGEC1 ASPHD2 TXNRD2 DOK3 RECQL5 PDE5A LGALSL UQCRC2 GAPVD1 CALM1 SLC30A7 CFAP95 SAP30L
SAMD8 MFN2 PTPRK EDIL3 SATB1 KBTBD4 ANKRD6 ACVR2B DEGS1 DTL NMRK1 NAA38 LOC100507560 LPCAT4 ATP6V1D RNF26 CSPG4 TSEN15 TAP1 BNIP3L JADE1 COL6A2 PDIA4 SRPRA ATG3
SPARC GON7 FAABTP ARHGAP31 SEMA4B HLA-C GPATCH1 SLC4A4 CTTN SDHC CHD9 VANGL2 RPL36 HEATR5A TWIST1 IMMP2L HNRNPA3 ZNF423 ADRB2 ADO ADI1 RBM25 BLOC1S5 GTF2H5 KAT14
ZFAS1 CXCR4 KCTD12 SELENOI NICN1 MAGEA3 FZD8 AP3S2 ITPRIPL2 FADS3 GPRC5C FOXD1 NEURL4 EIF4A3 PIK3C2B MLLT11 METTL23 SMIM26 CHMP5 GCOM1 REEP4 OSBPL1A COPA CD164 TADA1
ZSWIM6 HTATSF1 BEX1 NAP1L3 DHX29 SAMHD1 ECHDC1 RRP36 MED29 MRFAP1L1 IFITM3 NUP98 B4GALT1 SHE FUT8 FEZ2 PIP4K2C UQCR10 ZNF93 NAT10 HS2ST1 MPLKIP CALD1 SQSTM1 CRYZL1
BDKRB1 JADE2 TM9SF3 ATE1 NAB1 ABRAXAS2 SUN2 CTSA TTC17 EIF2A SERPINH1 CALR CDK19 SDK1 DCAF7 RHOB URGCP SNCAIP BPNT2 GSKIP RAB3C ITGB5 SUMO4 KPNA3 PDCL3P4
DOCK4 SMARCD3 ERO1A ADAM10 FGF13 TMEM14A TMBIM6 PLOD2 FLVCR1-DT FAM171A1 EIF4G2 ACAA1 IFI6 ZNF800 ISL1 SALL2 UBE2L3 PHOSPHO2 RABGAP1 PDZD2 MON1B PIK3CB MGAT2 EIF4B RAP1GDS1
LNPK POM121C FURIN PDIA6 GATA4 TMEM161A IFIH1 PARK7 SYNJ2 GLUL LYSMD3 CSNK1A1 GPD1L LRRC8D PPP1R14B CNIH4 SV2A MYH10 STC1 RAB20 RSAD2 LYZL6 MSH2 OGT MED20
ZNF436 PLAT LIMCH1 RUMY1 RFT1 PPP2R5E MAP3K14 H2AC19 SORT1 USP8 ALG5 CDIP1 ALCAM PTPRD MYBL1 TMEM97 SDF4 PHPT1 RNF180 UBE2D3 IFIT3 ZMPSTE24 KCNV1 TWF1 EDF1
MED21 MLPH PCNP SRP14 EEF1A2 DSE BAG2 BCAP29 ZKSCAN5 HSPA8 NAMPT ASXL2 CDK14 CSTF2T TAF12 GJC1 EXOC6B NUP58 CCDC91 TBL2 KIF9 BLVRB BTBD1 PI15 ARHGEF3
CCDC110 CRAT MIMS2 GGT1 MRPL18 TRMT1L EBLN2 SPRTN IFIT2 UAP1 SEC63 LIN7C SRSF1 CLDN11 TXNDC5 DAZAP2 TGOLN2 TSFM SSPN GTF2A2 RHOU LSM14A LHFPL2 STK17B ATG101
CLIP3 EIF4A1 CAB39 PHLDA1 TRIM56 VBP1 DAGLB NPIPB5 ZNF703 ZNF518B NPNT PON2 RNGTT COL3A1 FGFR1 MVP HDAC9 N4BP2L1 PIP4K2A CSPP1 CASP2 UBE2V2 UGT1A1 SLC12A2 MMP2
DENND2D LOC642846 NPAS2 RBMS1 PKP4 IPO8 SPAG9 GUCY1A1 NUCB2 PASK ITGA7 TSPAN11 SRSF2 PDCD6 NONO PAM LINC03124 DYNLT2B EPAS1 MAPRE1 KIAA1143 ZNF200 ODF2 PTPRO ADGRL3
FKBP1B FOXP2 ADM ATP11B TRAK2 CDC42EP3 LTBP4 MPC1 IREB2 DLAT STEAP3 YKT6 PCDHB6 UGP2 PRKD1 LRIG2 MGC2889 ENOX2 RIOK3 OVOL2 MRPL15 H2AC6 FABP7 WNT5A AHNAK
CLDN1 AGO4 DNAL1 RBP4 HLA-J GPR161 ITGA5 RAB18 HCFC2 SLC38A10 ATG12 RAB6B WDR26 LTBP2 ATP5F1E TAOK1 PRKG1 PELO BFAR FAM193B MED4 PDE7B PPARA PMP22 NUP210
EAPP UNC5C FAM114A2 S100A14 TOGARAM1 POMGNT2 JUN ENPP4 NPIPB3 FAM76A RER1 GLG1 SYNCRIP SUCLG2 ARHGAP18 NUP133 SULF2 NUMB VPS13B COL4A2 RBMS3 IRF2BP2 LIN28B FRMD4B NUDT6
HIBCH HIVEP1 IGF1R SLC23A2 JCAD FEM1B ACSL5 CALB1 SPART MAPKAP1 TIE1 HNRNPA2B1 MTMR12 UBE2L6 PRDX5 RIDA MACROD1 SYTL5 MICAL2 CLCN3 MET KLF6 TTC19 MGST1 IFT56
UVSSA OXSM ATAD3A GLS LINC00938 CMBL SOX11 TMEM167A MT1H BLNK DHX40 NSD2 ELAPOR2 USP48 STOX2 PAX9 HDAC6 TNXB FAM168A GABPB1-IT1 AGRN LBH PCNX1 GPN2 TTTY14
TRMT112 EID1 POLR2C MRPS22 C3orf52 SNURF RNF139 KSR1 USP34 PML RWDD2B DPY30 PSIP1 LONRF2 HMGN2P46 IL1A DCK MFSD2B SYT13 KLF3 RPN2 SMKR1 TRIM4 CDH6 IL27RA
ACOT13 HMGN1 AP1S1 WSCD1 CHMP3 CMPK2 HYOU1 HERC4 DTX3L MST1L TNFRSF10A POLR2G ZDHHC3 BRAP DIS3L2 YTHDF3 SCAMP3 PREPL EIF5 IKZF1 PNMA1 NAV2 CACHD1 LIMA1 DEPDC1
APOL1 IL6ST WDR47 ADAMTS5 WASHC4 SMOX LCP1 PPP3CB MAP2K3 RNF44 CIPC UPF3A TCEA1 WDFY3 HLA-G CLN6 TRMT61A ALYREF PLEKHO1 TTC23 FBXL16 CYB561 FH TBC1D8 SLC71A1
RBFA NDC1 RTF2 PIEZO1 HLA-F MICU1 HNRNPM TMT1A TEX9 GSK3B SHOC2 TMEM176B SUCLG1 COL27A1 CASK THUMPD1 SAMD9 MKLN1 IFT81 SPAG16 RRAGA UTP14C LRP8 OGDHL TTC33
CLTA GLYCTK MED1 PROCR HOOK1 SDC1 CYCS AGL SCOC S1PR2 SLC25A46 LOC339352 GTF2B ITGA9 CUEDC2 PMAIP1 BMPER TAF9B TAF1 DBT TMEM164 KRT10 HS1BP3 ARID5B IQGAP3
LMAN1 POGLUT3 ODC1 IGFBPL1 STK17A PTPMT1 KLHL7 FUBP3 XRN2 LYSET CDKN1C DEPTOR RCE1 CELF1
